Perturbed factor: MITF (DataSet_02_85)
Species: Homo sapiens
Database: KnockTF
Method: differential expression after knockdown or knockout of a transcription factor or cofactor; direction is not given

Most changed genes, in the source's order (500):
PRSS2, MBNL3, CD300A, SCIN, PAG1, PMEPA1, LRRTM1, BMP7, ZNF556, PGLYRP4, PAWR, DNAAF8, SRGAP3, MUC17, SP140, PLXDC1, LOC100240735, LSP1, CFAP92, IGFBP5, PLD4, ARNT2, PALM2AKAP2, UBASH3B, KLK4,
NCF2, DIRAS3, OSBPL1A, BACE2, CLU, TMEM125, AQP6, TBC1D16, EYS, TTC22, TYROBP, TG, ATP6V1G2, CYTH4, NFAM1, GSTM5, KANK3, PHEX, PLA2G4C, TNFRSF14, SIGLEC6, MMP2, UACA, SVOPL, MAF,
MEI1, PDGFRB, GUCY1B2, CARD14, CCDC141, RHOB, SAMD11, ADAP2, LMCD1, LIN7A, FGD3, MYH3, PYY2, RNASE4, RIN3, USH2A, CDH26, TEX101, ZNF385D, PRTG, KNDC1, TRAF3IP3, NRCAM, IRF6, CAMK2A,
CYTIP, STOX2, ALPK2, SLAMF7, TCN1, EBF4, NPNT, CACNA1F, RGL3, ALDH7A1, CYP4X1, MASP1, ZSCAN23, NPHS1, ANKRD33, TMEM59L, CLSTN2, LRRC2, CLEC3B, LY86-AS1, ALPK3, MAN1C1, ZSCAN5B, CCNP, SELPLG,
TRAF1, NAALADL2, DUOXA1, PI16, TMEM108, SPOCK1, LTBP2, CD44, PGC, CEACAM19, MTUS2, FBN2, FREM2, NPAS3, CYP2U1, MX1, ADCY5, COL6A3, PLEKHA6, DOK7, FBLIM1, IFIT2, RAB3B, SMAD9, NLRC5,
SHROOM2, MAGED4, MN1, ZFHX4, ENOX1, CNTNAP4, LINC03040, CMKLR1, PRSS38, ITGB2, SETD7, IQCN, DEPP1, IPCEF1, TNFSF13B, SYT11, SLC24A2, RTL5, GRID1, SLC6A19, ARSD, SMAD1, SYBU, SLC22A1, EPHB2,
LFNG, PLXDC2, ANO5, SH2D1A, LRRC19, PLEKHN1, INSYN1, KIF1A, NAPSB, ABCG2, KLF7, PIK3IP1, KLK2, KLHDC7A, ZFP91-CNTF, RARRES2, GIMAP6, MATN2, SPACDR, DCLK1, GBP4, EVPL, PARP15, DCAF4L2, ZNF648,
KIRREL1, RELB, SFXN3, UPP1, ITGB5, NOD2, MEFV, NECTIN4, CYS1, ZFP57, IL10RA, GALR2, CCN5, KCNG1, UNC5B, FERMT1, PDE4D, F13A1, ZNF462, IGFN1, MYO7B, CNTNAP2, HSF5, LINC02908, ANKRD35,
CYP4F2, TREML2, IL5RA, TKTL1, LY6G6F, AHNAK2, CCDC80, RPPH1, CPN1, TDRG1, AP3B2, RASSF2, NECAB2, ERMN, SYCP3, SPAG17, HEG1, CT47B1, MYBPHL, COL1A2, ADRB1, CTNNA2, ZNF415, EGFLAM, GPR155,
MDFI, TSSK2, SIGLEC10, FRY, ITGB8, PTPRZ1, KLHL31, BEST3, PXDN, CDH13, BMP6, KIF5C, ARSI, RNF222, SPON1, H3C6, LRRC25, ASB18, PDE1B, ZNF618, GRAMD2A, LGMN, TMEM221, IFIH1, PRRX1,
GFAP, SERPING1, NKPD1, OR6M1, IL6R, PTAFR, MGC16275, HEATR4, RUNX3, ST8SIA5, AMOTL2, RPL31P11, SCAMP5, CCND1, LY6G6C, NRP1, AMN, HTRA3, SIGLEC14, C6, BCL11A, KCNJ2, AVPR2, MRO, FRAS1,
STEAP2, NLGN1, AMZ1, CTNNA3, HAPLN3, YPEL4, TNFSF10, CSF2RB, EPHA1, PHLDA1, CD79B, HAL, PTPRU, SLC22A17, TRIM15, ARC, CD200R1, NDRG1, RUNX2, FAM149A, ACOT2, CD300C, SOX7, NTN5, PDK4,
HSPB8, LILRA2, DUOX2, CPA5, KLF2, POM121L9P, CACNA1H, DNAH10, C2, LRP1, OTUB2, SLC2A6, MUC4, TANC1, ICOSLG, OTUD1, ANKRD6, HSH2D, CILP2, COL6A1, WFS1, CD74, ZNF362, MUC20, ANKRD24,
CDHR2, PKD2L2, ABLIM1, SEMA5A, KIF17, CRB1, CCDC40, INAVA, BMPER, FUT3, SYNPO2, ABLIM3, TRIM72, CSF1R, ELAVL3, GPR137B, TMEM273, RAPH1, MVP, CDYL2, DGCR5, IL20RA, S1PR1, TMEM45A, LAMB3,
COLQ, FCGR2B, CTSE, ADAMTS13, TMEM51, PSMB8, TRPM3, SGCG, NHSL1, GSDMA, HAP1, ZNF135, FMN1, NOX5, TSPAN15, GADD45B, SERPIND1, BMF, TCL6, JAK3, LRGUK, SLC35F3, CEACAM22P, MIR9-1HG, FRMD3,
MIR17HG, MET, HLA-C, HOMER2, KCNMB2, SERPINE1, OMP, HVCN1, MYO1F, PCOLCE2, WNT16, CDKL5, FAS, CADPS2, RPGRIP1, HNF4A, CUX2, MCHR1, LOXL1, DPYSL5, CHRNB2, CIITA, CADM1, HLA-DOA, REN,
TRIM29, ATP8B4, FAM50B, ACOT11, ITIH5, TNN, G0S2, ATP2C2, MS4A2, AQP7, GALNT9, PDK3, OPN1SW, ZNF843, DCN, HEYL, GNAO1, SULT2A1, HAS1, PERP, SLC22A8, SCARA3, LCN12, LOC440700, OAS1,
LINC02860, PRSS8, IFI27, NINL, PPP1R1A, PRRT4, CHAD, DSCR10, TTLL10, SLAMF6, SEMA3G, TSPAN18, CYFIP2, MOV10L1, BCL3, CASP4, IL6, NCF4, POU3F2, ZBTB20, EBI3, CASZ1, NPM2, ZNF875, DNAJB2,
FHL1, ULK2, CHN2, GALNT3, PLEK, NID1, IFI44L, FMN2, KCNMA1, PPP1R9A, GABRG1, HTR3A, RXFP1, SH3PXD2B, SLCO3A1, TMEM119, HTR7P1, MME, TMEM213, LOC148709, ITGAX, DENND1C, SLC4A5, PTX4, CATSPERG,
CD276, CDH15, CAPN3, PLXNA2, CUBN, PPP3CA-DT, H2AC20, SELENOV, GPRC5B, CD48, PRDM16, ZNF527, ESYT3, XIRP1, ITGAM, APOA2, MYO5B, PON3, MEGF11, YPEL3, FOXJ1, REPS2, C19orf38, LGALS4, DOC2A
